Set: MS4A10
Species: Homo sapiens
Database: Harmonizome dataset LINCS L1000 CMAP CRISPR Knockout Consensus Signatures
Description: membrane spanning 4-domains A10 (NCBI Entrez Gene Database, 341116)
Link: https://ncbi.nlm.nih.gov/gene/341116
Set type: gene perturbation
Association: gene-gene associations by differential expression of gene A following perturbation of gene B
Measurement: gene expression by L1000 assay

Increased expression (250):
STXBP2, DLK1, MAP7, CD320, LYZ, KRT18, KRT7, AURKB, CEBPA, AGR2, CST3, TGFB1, MYBL2, PMP22, PAN2, PBX1, FLNA, LMNB2, PNPLA6, KRT8, EFHD2, SNX7, IFRD2, RBM38, G6PD,
TFF1, AKR7A2, SPINT2, PRKCSH, MXRA7, FASN, TRIM28, TESC, DACH1, HYOU1, PEG3, ACTN4, RRBP1, ABCC3, BIRC5, HOOK2, PTK2, SCD, LTF, DHCR24, SYNGR3, SDC4, CDC25B, DGKZ, SFRP1,
SREBF1, HNRNPM, BASP1, OLFM4, HAMP, GUCY2C, SMC1A, MAZ, PAFAH1B3, SFTPA2, PRDX2, LIG1, GTSE1, NQO1, KIF20A, EEF1A2, INTS1, MCM2, TACC3, CALR, KIF22, SLC6A8, CCNF, CHGB, SLC5A6,
NSMF, ALDOA, BSG, ABCA3, COL9A3, MELK, MAPK13, SNRPB, LTBP2, PTBP1, SCAMP4, RBL2, DPYSL3, SYNM, TCIM, HHEX, POLD1, CD40, MYH11, XAB2, DCAF15, PDE10A, EIF3B, ZNF589, DAP,
HAUS7, PLK1, TSPAN13, CYTH1, CENPB, DPM3, KLHDC2, MINK1, CRTC3, FGFR3, NELFB, TNFSF13, TBCD, FOXM1, RNF167, INSIG1, SMARCA4, LONP1, SUB1, FPGS, CAD, GFOD3P, TPCN1, CACNA2D2, DHRS2,
H1-0, PKP3, ZNF266, TBL1X, ARG2, WDTC1, ASF1B, PDLIM7, IRAK1, GRAMD1B, STUB1, AP1M2, RNPEP, TPM4, ESPL1, AKT1, GCN1, LBR, SPARC, RNASEH2A, SLC75A1, LDOC1, PASK, DDX11, SKIC2,
COL7A1, NBEAL2, TWF2, ADISSP, TMED3, NCAPD3, H1-10, ATP13A2, AKR1B1, LSM7, SRSF6, POLE, RAPSN, NUCB1, IFT122, AMDHD2, MTG1, VARS1, MCM5, PIH1D1, LGALS1, PAFAH1B1, ABHD17A, ATG4B, COASY,
RPS6KA1, TMX4, TCF4, PRSS21, POR, CALML5, SFXN3, TIMM13, KIF18B, MGAT4B, YKT6, ACADVL, TECR, DNM1, IL32, PRKCZ, LIMCH1, TROAP, IL10RA, TMEM106C, TMEM214, DAG1, FAAH, TUFM, MS4A6A,
ZBTB38, SPOCK2, RAB20, NKX2-1, SRC, SNRNP70, ENTPD6, CDC34, ETFB, TRIP13, ALDH1A1, RABEP2, FUS, TPM2, CTDNEP1, GTF3C1, RAB25, NPHP4, GLS, PMF1, CENPT, CCL19, RUVBL1, ZBED1, CCNB2,
MSMO1, UCKL1, MCM7, GZMB, LGR4, PLA2G4A, ENG, NNMT, ARHGAP4, BCLAF1, CCND1, PHF10, KAZN, VPS72, HOXC6, KIF2C, CPSF1, UBL4A, SRRM2, TMEM63A, ARL6IP4, MMP2, TNIK, ARID1A, COQ2

Decreased expression (250):
CHAC1, IFIT1, IFI44L, IFI27, MX1, NAV3, GAPDH, TRIM22, SSBP2, H2BC5, IFI6, ATF3, G0S2, HSPA2, IFI44, IFIT3, DEFB1, ADM, PMAIP1, SPINK1, H2AC6, RND3, ISG15, ASS1, ADIRF,
DMTF1, ZIC1, ADH1B, CLIC5, ALOX5, CPM, DCN, MT1E, AOC1, OAS2, TRIB2, IFIT5, ZMAT3, ERAP2, SCGB2A1, PRSS23, CMAHP, SNAI2, CXCL8, SERPING1, ZNF277, ADAM10, FLRT3, CNN3, UBE2L6,
RGCC, TSPAN7, EMP1, CCL20, CLCA4, CYP1B1, SPON1, DNAJB9, DKK1, CLNS1A, CDKN1A, OLFML3, RCAN1, RTP4, SERPINB2, ACOT13, CFB, MCL1, KLF6, S100A8, LEF1, BHMT, BAMBI, OXA1L, ITGA4,
FEM1C, HSPA1A, NMD3, INHBA, BIRC3, C14orf132, CSRP2, MRPS30, ALDH1A2, CLEC2B, AHNAK, PDHX, ATP6V1C1, MYOF, RIDA, IGFBP5, LRRC17, CEACAM1, TDO2, MAFB, F2RL1, DDX21, TIMM22, CP, RSAD2,
APOL1, MECOM, CRYAB, LPXN, STAT1, EMX2, TSC22D2, MME, FHL2, TSPAN6, IER5, GBA1LP, EGR3, HSD17B2, NAMPT, KCNJ8, CAST, SLC2A10, GADD45A, GLUD2, AGTR1, SCN3A, CTTN, PIEZO2, TMEM176B,
MMP10, SUPV3L1, CARMIL1, IFITM1, CRABP2, SAT1, PRRG1, CXCL10, IFIH1, TMEM140, SLC6A1, CCN2, EGFL6, PLSCR1, HNMT, STEAP1, ARG1, AKR1C3, NFE2L2, RGS10, NRN1, CFI, C21orf91, ASNS, RARRES2,
CYP4B1, MFAP3L, GJA1, SNHG32, ZNF586, PSMB9, PLPP1, GPER1, CSTB, TUBB2A, PTP4A1, GLRX, OGA, IRF9, CA2, UPB1, AQP9, BHMT2, CDK14, TNFSF10, ARHGEF6, CASP1, H2BC9, MT1X, ASPA,
LY96, SRP14, BBOX1, PELI1, GPR37, TSPAN31, B3GNT2, SLC38A2, LEPROT, CSNK1G3, PCK1, NREP, FMO4, GNAI1, COPS2, RAB8B, SEM1, MAP1LC3B, HBB, MYL12B, H1-2, CYB5A, ITPRID2, ADH1A, PPA1,
AOX1, ERAP1, CEMIP, ANXA1, ATP2B4, ALDH8A1, SLPI, ID4, EMP2, BTG1, FMO3, IER3IP1, IDO1, ARK2N, EHHADH, OAS1, KLK6, CFHR2, OLFML2A, SATB2, TMEM126B, ENPEP, EIF1, USP25, GATA6,
SOX4, SCNN1A, LAMP3, DIP2C, KLF4, ABCA1, ADPRM, CD38, APOBEC3G, MOCS1, PLG, SUGCT, SCGB1D2, POSTN, AFM, IFIT2, RAB1A, H2BC12, ZDHHC6, CEL, UCHL1, MT1H, GPRC5B, S100A9, NPY1R
